Organism: Homo sapiens
Source: Enrichr library Table Mining of CRISPR Studies
Set type: hits from tables of published CRISPR screens

Genes (16):
RPA1, ORC3, ORC2, RPA3, POLD1, FEN1, DNA2, MCM, ORC6, ORC1, ORC4, POLD2, POLB, PCNA, ORC5, RPA2

Set: Volcanii hfx ds replication dna, PMC2841640 (Table4)
Study: PMC2841640
